Organism: Mus musculus
Source: Enrichr library RNAseq Automatic GEO Signatures Mouse
Set type: genes differentially expressed between conditions of a GEO RNA-seq study

Up-regulated or higher (250):
2300009A05Rik 4833420G17Rik Acbd4 Acp1 Acp3 Akap8 Akap8l Aldoc Ang Ankrd16 Ankrd24 Ap5z1 Apoa1 Apoa2 Apoa5 Apoh Arglu1 Asgr1 Asl Aspg Atp5mc3 Atp5mf Atp5pd Atp5po Atp6v1g1
B4galt3 BC089597 Bloc1s1 C8g Cables2 Camk2n1 Cbx7 Ccl27a Ccnl2 Ccnt2 Cdk4 Cecr2 Cfap68 Chchd2 Chchd7 Churc1 Clec2d Clk1 Clk4 Clybl Cnbp Cnpy2 Copz2 Cox14 Cox4i1
Cox5b Cox6a1 Cox6b1 Cox6c Cox7b Cox7c Cpsf4 Crtc2 Csnk2b Cst3 Cuta Cyb5r3 Cyp2d26 Cyp2d40 Cyp51 Dbi Ddrgk1 Dgkq Dmac2 Dnajc7 Dnttip1 Ebp Ebpl Eef1d Emg1
Endog Erg28 Esrra Etfb F10 F7 Fabp1 Fabp5 Fbrsl1 Fdft1 Fdps Fndc4 Ftcd Fuom Fxyd1 Gadd45gip1 Gm10288 Gm29216 Gm37102 Gm42718 Gm7536 Gm8355 Grk1 H3f3a Hamp2
Hes6 Hgfac Hint2 Hjurp Hnrnpdl Hook2 Hsd17b8 Idi1 Iffo1 Ighm Jtb Khk Kng1 Kng2 Kxd1 Lamtor5 Lars2 Lss Luc7l2 Mast3 Metap1d Mettl28 Micos10 Miip Mlycd
Mpc2 Mrpl13 Mrpl48 Msmo1 mt-Co2 mt-Co3 Mtarc1 Mthfs Mtrnr2l7 Mup14 Napa Naprt NAT6 Ndufa5 Ndufa6 Ndufa7 Ndufa8 Ndufaf3 Ndufb10 Ndufb11 Ndufb3 Ndufb5 Ndufb7 Ndufb9 Ndufs7
Ndufv2 Nrbp2 Nsdhl Nsmce3 Nxf1 Oard1 Pcp4l1 Pcyt2 Pemt Phf1 Pias3 Pld6 Plxnb1 Pmvk Rbp4 Prdx5 Prkab1 Proc Psma7 Psmb3 Pttg1 Pwwp3a Rabac1 Rbm5 Rdh11
Rfc2 Ropn1l Rp9 Rpl10-ps3 Rpl14 Rpl15 Rpl18 Rpl18a Rpl23 Rpl24 Rpl28 Rpl34 Rpl35rt Rpl36al Rpl6 Rpl7 Rps11 Rps18 Rps2 Rps23 Rps25 Rsrp1 Sec31b Sem1 Serpina1a
Serpina1b Slc16a11 Slc17a2 Slc25a1 Slc7a6os Slx1b Snhg11 Acat2 Sod1 Spata2l Spp2 Spsb2 Sqle Sra1 Srsf11 Srsf5 Sult1a1 Swi5 Syce2 Tasor Tbca Tecr Timd2 Timm10b Tlcd1
Tm7sf2 Tmem245 Tmem53 Tnrc6a Tomm6 Tpt1 Tspo Ttc36 Ugt1a5 Uqcc3 Uqcr11 Uqcrb Urod Uvssa Vamp8 Vegfa Vkorc1 Vmo1 Wsb1 Zc3h11a Zfand1 Zfand2b Zfand6 Zfp707 Zscan26

Down-regulated or lower (250):
Srr, Col6a2, Bhmt1b, Fam180a, Gm10171, Csgalnact2, Sorbs1, Gtf2e1, Sulf2, Maf, Stt3b, Nacc2, Dop1b, Cmtm4, Igf2r, Smarcc1, Tes, Usp5, Mia2, Ctnnd1, Ugt2b35, Igsf11, Abcc4, Parva, Col1a2,
H2-Ab1, Cpxm1, Rnf6, Ppp4r1, Acox2, Adamts2, Nid1, Ahnak2, Rraga, Sec24d, Sh3d19, Gspt1, Adarb1, Steap3, Bcl6b, Nploc4, Col3a1, Clip2, Enpp2, Acot2, Cldn5, Ltbp1, Ppp1ccb, P3h2, Abcb4,
Abcc3, Slc39a9, Trim35, Paip2b, Plxna4, Cald1, Gsta2, Jun, Rassf3, Vps35, Lox, Cltc, Aplp2, Psme3, Pdia4, F2r, Cyp2c55, Srxn1, Lrp5, Vat1, Traf3ip3, Robo1, Ugdh, Pum1, Fmo5,
Crkl, Hspa5, Csad, Shisa3, Abcg1, Col5a2, Sptan1, Sptbn1, Wipf1, Chst11, Epb41l2, H2-Eb1, Uba1, Zfp652, Erlin1, G3bp2, Slc16a2, Api5, Lum, C1qtnf1, Man2b1, Prxl2c, Tns3, E2f1, Col4a1,
Nfic, Ccdc120, Oxsr1, Spin1, Thbs2, Fbxw11, Gm13835, Rin2, Snx12, Cpz, Zmat3, Sntb1, Degs1l, Ergic1, Cerk, Atp6v1a, Mmgt1, Gsr, Arsb, Ints1, Pcdhgc3, Tnrc18, Plau, Ywhag, Adam11,
Podxl, Mug2, Akap12, Hsp90b1, Slc26a1, Anxa5, Cd207, Syvn1, Ntrk2, Gm19680, Txnrd1, Coro2a, Clic4, Sae1, Entpd5, Cdh2, Col13a1, RP23-145I16.3, Washc5, Fbn1, Dock8, Siae, Ciita, Mrc2, Tgm2,
Ets2, Myh9, Galc, Atp2a2, Plk2, Ckap2, Psmd1, Mtmr6, Dennd5a, Gramd1b, Aldh1a1, Scfd1, Galnt10, App, Akt3, Ulk2, Tbl1x, Ltbp2, Sh3bgrl2, Nup58, Gpm6b, Actn1, Ccdc80, Adamts5, Ipo9,
Snx19, Chmp1b2, Emilin1, Ston1, H2-Aa, Lysmd3, Palld, Myo5a, Actn4, Psap, Gstm3, Gpnmb, Derl3, Cd36, Rpa1, Stk4, Eif4g1, Gpatch2l, Tpm3, Xpnpep3, Slc38a10, Abhd15, Fam53b, Ets1, Il22ra1,
GM20425, Dnajc3, Gpat4, Rell1, Copa, Gdap2, Clec7a, Mlec, Arcn1, Frzb, Ccnd2, Tmem64, Galnt6, Col4a2, Tmcc3, Dpt, Mug1, Ube2c, Usp9x, Atp6v0d2, Ints9, Dusp8, Trim14, Fat1, Lcp1,
Cyfip1, Mmp12, Hspg2, Hyou1, Col1a1, Xdh, Ogdh, Gm18537, Synpo, Zbtb33, Ap2m1-ps, Myo1c, Aox3, Dhx9, Myof, Trappc9, Ephx1, Abca1, Gatm, Fkbp9, Emp1, Gpr137b, Cd74, Mmp2, Cyb5d2

Gene set: Bcr-Abl1 Decrease Atherosclerosis Coagulation GSE103908 4
Study: GSE103908
